AB-61-FY15_1uM
Homo sapiens, Harmonizome dataset NIBR DRUG-seq U2OS MoA Box Gene Expression Profiles

Dose=1uM (Novartis)

Set type: drug perturbation
Association: gene-drug perturbation associations by differential expression of gene following drug perturbation
Measurement: gene expression by RNA-seq

Increased expression (4):
- MYL6 (myosin light chain 6)
- TIMM8B (translocase of inner mitochondrial membrane 8 homolog B)
- RPL28 (ribosomal protein L28)
- TNNT1 (troponin T1, slow skeletal type)

Decreased expression (5):
SMPD1, CREBL2, CUL2, DNAJC5, MYCBP2
